Organism: Mus musculus
Source: Enrichr library Microbe Perturbations from GEO
Set type: genes differentially expressed after infection
Resource: http://www.ncbi.nlm.nih.gov/geo/

Up-regulated or higher (330):
Jund, Mybpc1, Krt6a, Wfdc17, Selenow, Drap1, Tpm1, Ctsk, Slfn8, Nr1d2, Sprr2h, Wfdc5, Pkm, Il1b, Cd209g, C1qb, Bag1, Fcgr3, Itm2a, Csf1r, Lypd5, Cfp, Retnla, Rps10,
Niban2, Csnk2b, Pi16, Rpn2, Rpl13a, Hspb1, Lce1m, Postn, Klk6, Mtch1, Aqp1, Susd2, C1qc, Lce3f, Krt6b, Klk7, Col17a1, Hp, Perp, Gm12191, Hras, Chchd10, Uqcrfs1, Tmem256, Fcna,
Ftl1, Map1lc3a, Tkt, Aldoa, Ccl6, Rpl36a, Ggct, Hba-a2, Nedd4, Gstm5, Nfix, Evpl, Krt23, Rps5, Pltp, Fabp3, Gm94, Rbms1, Scara5, Eno1b, Tent5a, Gjb2, Dhcr7, Itm2b, Akr1a1,
Irf7, Ppl, Rps18-ps6, Arg1, Gm12508, Des, Me1, Tceal9, Ifi202b, Sfrp4, Loricrin, Anxa9, Oas1a, Sparc, Jup, Cnfn, Ndufs5, Atp6v0b, Wfdc21, H2-D1, Ndufa2, Bri3, Mylk4, Atp5f1e, Baiap2l1,
Hspb6, Rpl28, Sfn, Mmp3, Alox12b, Stub1, Col16a1, Fndc9, Bnip3l, Trim29, Ecm1, Krtdap, Rpl14-ps1, 1110002E22Rik, Dpt, Rpl4, Hbb-b1, Pdk4, Slfn4, Tma7, BC094435, Cyp2e1, Ly86, Crct1, Fcgrt,
Klk8, Tmsb4x, Cyp1b1, Rhob, Pebp1, Ctsz, Cnih1, Sema3c, Rpl35, Clic3, S100a8, Acaa2, Pfkm, E430024C06RIK, Zfp750, Mknk2, Fasn, Csta1, Srsf5, Tmem40, Dmkn, Mrfap1, Lum, 1200015M12Rik, Rpl17-ps10,
H2-Ea, Rsad2, Tacstd2, Got1, Tex264, Orm1, Trf, C1qbp, Rpl36al, Bsg, Hnrnpf, Tacc2, Tnnt3, Krt80, Vdac2, Sts, Folr2, Eps8l1, Rnf225, MARC2, Dbp, P4hb, Stab1, F13a1, Rpl41,
Nr1d1, Phlda3, Lce1i, Eno3, Nsfl1c, Smpx, Casq1, Fau, Dstn, Apoe, Ifitm6, Rnf227, Ctss, Ccl8, Dusp1, Cxcl2, Apobec2, BC100530, Serpinb7, H3f5, Ccl9, Ctsb, Cd163, Myh2, Klf2,
Gpi1, Sap30l, Gm8225, Sat1, Hadh, Spns2, Vti1b, Rps24, Ckmt2, Hal, Calm4, Gabarap, Cebpa, Tpi1, Prxl2b, Hcfc1r1, C4b, Tcap, Krt16, Srgn, Sbsn, Ckm, Gm2710, Vcp, Fos,
Aldh3a1, Ifi27l2a, Rps27rt, Etfb, Anpep, Tanc1, Pgam2, Fabp5, Actg1, Klf4, Mxra8, Hint1, Krt14, Rplp0, Cdsn, Cox6b1, Lce1c, Hexa, Anxa8, Rps2, Asprv1, Itpr3, Gnb2, Clec10a, Dsc1,
Serpinf1, Tuba4a, Cox4i1, Egr1, Rnaset2b, Gpx4, Dapl1, Actn2, Rps15, Ndufb7, Aco2, S100a11, Hsp90ab1, Errfi1, Cyp2g1, Blmh, Reep5, Igfbp6, Nt5c3, Hrc, Kplce, Ybx3, Lyz2, Krt1, Ly6g6e,
Cyp1a1, Cndp2, Lilrb4a, Gata3, Teddm3, Atp2a1, Mapkapk5, Lgmn, Rpl22, Ctdsp1, Gltp, A130040M12Rik, Stfa3, Col1a1, S100a9, Lyz1, Ndufs7, Gpx3, Sem1, Ly6d, Ifitm2, Cysrt1, Plin4, Atp6v1a, Ndufb10,
Eppk1, Rpl35a, Ldha, Myh1, Kprp, Ech1, Ahnak2, Selenop, Cd68, Mrc1, Naca, Atp5pd, Grn, Arln, Rps7, Lrp10, Eef1a2, Sprr1b, Ifi44, Gm4076, Klk5, Itgb4, Blnk, Gstp1, Sprr5,
Lpl, Fam25a, Lce1d, Ctsl, Lce1a1, Itprid2

Down-regulated or lower (269):
Rheb, Moxd1, Rpl26, Rpl18, Pls3, Fgfbp1, Rps26, Krtap6-3, Krt71, Snx3, Hmgn1, Fhl1, BC023105, Scd1, Fa2h, Ywhaz, Sprr1a, Ran, Ifit1bl1, Tchh, H2-Q6, Rps17, Myl6, Serpinb11, Impdh2,
Uba52, Tuba1b, Hnrnpa2b1, Ddb1, Gm16374, Csrp3, Glul, Pnp, Pnpla3, Krtap22-2, Rps29, Lrrc58, Ivns1abp, Xdh, Rplp1, Abca8a, Cst6, Aldh6a1, Mgst3, Rps15a, Rps11, Krt81, GM19420, Krtap1-5, H2-K1,
Cd24a, Hmgn2-ps1, Gbp6, Tmem45a, Krt86, Serpinb6e, Sptssa, Hmgcs1, Ubb-ps, Cox6c, Ero1a, Krtap21-1, H2ac23, Iigp1, Rpl37a, Myadm, Glo1, Rps27a, Irgm2, Gpc3, Krtap6-1, Gsn, Krtap19-9b, S100a4, Irs1,
Krtap11-1, AW112010, Mgst1, Ifi47, Hnrnph1, Snx17, Gm5805, Mdh2, Rpl31-ps17, Rpl11, Mylpf, Ndufb5, Spink5, H2-L, Rpl10, Krtap19-5, Rpl12, Capza2, Tuba1a, Hrnr, Prr9, Slc25a5, Krtap6-5, Clca2, Rps6-ps4,
Krt33a, Krt34, Igtp, Mt2, Ca3, Ms4a4d, Atp6v1g1, Ghr, H2-Eb1, Nop10, Xbp1, Psmd14, Cyp2f2, Alox12e, Gm6756, Myh4, Cxcl9, Gbp2, Cd74, Cxcl10, Chchd2, Epcam, Calm1, Rpl23a, Fth1,
Actc1, Serpina3g, Rpl6, Ear2, Defb6, Krt85, Gbp10, Ugt1a10, Skp1, Krt31, Psmb2, Emp1, Rps8, Ctnnb1, Lgals7, Gm13430, Rpl13, Ear12, H2-Q7, Efemp1, Morf4l1-ps1, Krt33b, Tmed2, Krtap4-1, Sf1,
Gm6402, Paip2, GM3601, B2m, Krt77, Oaz1, Cat, S100a6, Pfn1, Irf1, Mpeg1, Pvalb, Lgals1, Gm2897, Rpl7, Ywhaq, Crip1, B230214O09Rik, Lgals3, Eif2s3x, Neb, H2-Ab1, Bgn, Eif4a1, Hsd17b12,
Gm6788, Cd9, Adipoq, Ppia, Ackr3, Gdpd3, Fcgbp, Krtap15-1, Gm19579, Dsc1, S100a10, Dennd4c, Flg, Bnip3, Krt25, Gm12481, Taf9-ps, Psma5, Sln, Eef1a1, Sprr2a1, LOC100503721, Snrpd2, Mup10, Krt27,
Krtap14, Atp5f1d, Serping1, Myl1, Oat, Psapl1, Elovl5, Mfap4, Atp5me, Ly6a, Zbtb18, Ndufc1, Krtap4-6, Btg1, Secisbp2l, Fxyd3, Krtap2-4, Rpl3, H2az1, Eif4a2, AY036118, Cbfb, Neat1, Krtap8-1, Serpina3n,
Mup7, Cyb5a, Krt15, Actn3, Nlrc5, Rps14, Rps28, Vdac3, Cd81, Txn1, Krtap4-16, Cfd, Myom2, Hmgb1, Rps23, Ddx5, Ccl27al, KRTAP16-6, Mustn1, Rps20, Tgtp1, Gja1, Rpl10a, Gbp2b, Ubc,
Pinlyp, Cstb, Krtap6-7, Cd52, Alyref2, Xist, Morf4l2, Pkp1, Vim, Gm8894, Myl12a, Dhcr24, Gm10221, Cd1d1, Rarres1, Rpl31-ps12, Spint2, H2-Aa, Ptma

Set: Trypanosoma cruzi_mouse_skin_GSE13522_microbe:250
Study: GSE13522
